Gene list: GPR83 knockdown 96h A549
Species: Homo sapiens
Database: Enrichr library L1000 Kinase and GPCR Perturbations
Set type: genes differentially expressed after knockdown, knockout, mutation or overexpression of the named gene
Resource: https://clue.io/

Up-regulated or higher (300):
ABCD4, ACKR4, ADGRB2, ADGRF1, AFAP1, ALDOC, ALK, ANAPC13, ANGEL2, ANKRD36BP2, ANO3, ANXA11, AP3M2, APRT, ARGLU1, ASMTL, ASPSCR1, ATG3, AVPR1A, B9D1, BCAS3, BIN2, BLZF1, C14ORF56, C16orf95,
C1orf105, C2orf42, CALU, CAMKK2, CCDC170, CCDC22, CCHCR1, CCR8, CD1E, CDKN2D, CEBPA, CERNA1, CFAP70, CFHR5, CGGBP1, CHRNB4, CLUL1, CMKLR1, CNOT2, COL4A4, COL6A2, COMMD8, COQ10B, CPLX2, CRYBA2,
CSNK1D, CYBC1, CYP2A7P1, DAG1, DCAF13, DCAKD, DDA1, DERL1, DKFZP434C153, DNAAF1, DNAH9, DOCK3, DOCK6, DPP3, DUSP22, DUX4L8, DZANK1, ELOC, EMSY, EPCIP, EPOR, ESRRA, EXOSC1, F9, FABP6,
FAM135A, FAM182A, FAM182B, FEM1B, FER1L4, FES, FEZF2, FGF12, FGF22, FGF8, FLJ13224, FLT3LG, G3BP1, GAA, GABRB1, GAD2, GALR2, GGCX, GLE1, GLRA3, GLRX, GLTP, GMEB2, GNB5, GNL3LP1,
GPALPP1, GPATCH8, GRAMD1C, GREM2, GYG2, GZMH, H2BC11, H4C13, HAGH, HCG4, HGD, HHLA1, HIVEP3, HOMER1, HOXC10, HP, HTR2C, IFITM2, IFNA21, IFNA5, IFT54, IGF2-AS, IGH, IL12RB1, IL19,
INPP4A, IRAK3, KAZN, KCNA4, KCNK13, KCNV1, KDM4D, KIAA0408, KLHDC4, KLHL27, KPNA1, KRI1, LDLR, LLPH, LOC100093698, LOC100130741, LOC220077, LOC220594, LOC389906, LPIN1, LRRC36, LRRC37BP1, LRRN2, LYN, LYRM9,
MADCAM1, MAP3K20, MAP6D1, MAPK4, MED21, MED4, MEP1B, METTL5, MFSD6, MGC2752, MICOS10P1, MINDY3, MLH1, MMP27, MORC2, MRPS14, MSH3, MTNAP1, MTUS2, MUC13, NAA60, NADK, NDUFA6, NDUFB7, NKRF,
NOP14-AS1, NOTCH3, NPPA, NPR3, NR2F6, NUP160, P2RX3, PARP1, PCDHA2, PDCD6, PDZD7, PECR, PIGF, PIN1P1, PKD2L2, PKNOX1, PLCXD1, PLS1, PODXL2, POU3F2, PPP1R7, PPP4R3B, PREX2, PRO2012, PRX,
PSG11, PSMD12, PTGS2, QTGAL, RAB1A, RAB4B, RAB9BP1, RABL3, RALGAPA1, RDH8, RECQL5, RGS12, RIOX2, RNF32, RPE65, RPL23, RPL30, RPP40, RPS24, RPS4X, SAA3P, SCGB1D2, SEC22B, SETD5, SGCD,
SHC3, SLC18A3, SLC1A1, SLC34A1, SLC39A9, SLC41A3, SLC50A1, SLC6A20, SLCO1A2, SLIT1, SMC6, SNCAIP, SNORA21, SNRPE, SP110, SPAG8, SPAM1, SPATA31C2, SRSF8, SSTR5, ST20, STAM2, STRA13, STXBP5L, SULT1E1,
TAAR5, TAF13, TAF9B, TAS2R10, TAS2R14, TBCD, TBXAS1, TEKT2, TESC, TEX2, THADA, TK1, TM4SF5, TMEM120B, TMEM243, TMEM8B, TMEM94, TMPRSS5, TONSL, TRAP1, TRBC2, TSEN2, TSGA10, TSPYL2, TTLL5,
TUBB7P, TXK, UBE2Q1, UCHL5, URI1, UTS2, VN1R1, WARS1, WDR41, WWP2, XIAP, XPNPEP1, XYLB, YKT6, ZBTB33, ZC3H14, ZCWPW1, ZNF141, ZNF174, ZNF280B, ZNF749, ZNF780B, ZNF81, ZNF839, ZXDB

Down-regulated or lower (300):
ACO2, ADAM18, ADAMTS9, ADRB2, ALKBH4, ALOX12, ALOXE3, AMELY, ANKS1B, APBB1, APBB2, APEX1, ARID4B, ARRB2, ATP2A1, ATP2C2, ATP5MG, ATP8B2, ATXN7L1, B3GNT4, BORCS6, C1QBP, CABP5, CACNA1S, CACNG1,
CACTIN, CALCOCO1, CAMK1G, CASD1, CASQ2, CBLB, CCDC57, CCDC87, CCDC9, CCR6, CD24, CDC25A, CDKN2B, CDO1, CDV3, CEACAM4, CEP164, CFAP74, CHD1, CHRD, CHRND, CKB, CLDN11, CORO2B, CPNE7,
CREB3, CSRP3, CT55, CTSS, CUL4B, CYP19A1, DARS2, DBH, DBNDD1, DDB1, DDB2, DDX3X, DNAJC16, DNASE1L1, DNMT1, DOCK1, DOCK9, DOHH, DPF3, DPYSL4, DRC4, DVL2, DYRK1B, EIF1AX, ELL2,
ELOA, ELP1, EMC1, EML3, ENDOU, EPB41L2, EPHA1, F13B, FAABTP, FAH, FAM110D, FAM163A, FANCC, FBXO40, FCHSD2, FGF17, FGF3, FOLR2, FOXRED2, FRAT2, FRS3, FYCO1, GABRG3, GDI1, GFRA2,
GJB3, GLCE, GLI1, GLMN, GLRA1, GLRA2, GML, GNAO1, GOLGA2P5, GPATCH3, GPR137B, GPR161, GPR39, GPR50, GPR52, GRB10, GSTT2, GTF2A1, GTF2H4, GUCY2D, H4C2, HAB1, HAND2, HBE1, HLA-DOA,
HOXA2, HOXC13, HOXC5, HOXD9, HRH1, HSD17B14, HSPB6, HYDIN, IAPP, IDH1, IDI2-AS1, IFNA17, IGKC, IL7, ILKAP, ILRUN, INS, IRF2BP1, ITGA10, JMJD1C, KCNA3, KCNC4, KCTD2, KIR2DL5A, KIR3DX1,
KLF8, KLHL18, KLK15, KRT37, KRT38, LFNG, LHB, LHX5, LILRB1, LIPE, LIPF, LOC399491, LOC730227, LPAR3, LUZP4, MBD3, MCM6, MED14, MIER2, MRM1, MS4A4A, MTERF1, MUC6, MYCBP2, MYF6,
MYG1, MYOZ1, NEDD4L, NIT1, NOD2, NPAP1, NRIP3, NRP2, OAT, ODF1, OR10C1, OR1F2P, PCBP2, PEG10, PELP1, PEX19, PHB2, PHKA1, PIP5K1B, PIWIL2, PJA1, PLA2G3, PLIN2, PLSCR1, PLXNC1,
PNMA2, PNPLA2, POLDIP3, POU6F1, PTDSS1, RAB30, RAB36, RAB3D, RAD54L2, RAI1, RBBP5, RBM5, RBMXL2, REM1, RERE, RGSL1, RMND5B, RNF8, RPL26, RPS29, RRM1, RRM2, RUSC1, RYBP, SAMD4A,
SATB1, SCAND2P, SCLY, SCNN1G, SEMA4F, SERPINB8, SGCE, SIRT1, SLC25A24, SLC44A1, SLC44A4, SLC5A5, SMARCD1, SMG6, SNRNP70, SPIB, SPRY4, STK38, STOML2, SUMO2, SUMO4, SVIL, SYN2, TACC1, TAF1C,
TBL1XR1, TBX6, TCF3, TCL1B, TCP10L3, TDRD12, TFEB, TFIP11, THOC6, THOP1, THTPA, TLN2, TMCO6, TMEM121, TMEM151B, TMEM38B, TMSB15A, TNMD, TOP3B, TP53AIP1, TRIM14, TRIM3, TRIM62, TRPA1, TRPC6,
TRPV2, TTLL3, TXNRD1, TYMS, USP5, VPS33B, VSIG10, VWA7, WNT1, WNT16, YBX3, YWHAZ, ZBTB32, ZBTB48, ZC4H2, ZDHHC13, ZIC4, ZNF189, ZNF200, ZNF286A, ZNF3, ZNF629, ZNF778, ZSWIM8, ZWINT
